PAX5 OE HUMAN GSE44244 CREEDSID GENE 575 UP
Homo sapiens, ChEA3 benchmark signatures

Content: genes that go up after a single transcription factor is knocked out, knocked down or overexpressed (GEO study)

Genes (406):
AADAT, AAMDC, AASS, ACADSB, ACSBG1, ADRB2, AGMAT, AGMO, AGPAT4, AHI1, ALDOC, AMBN, ANKRD20A1, ANKRD20A11P, ANKRD20A12P, ANKRD20A2P, ANKRD20A3P, ANKRD20A4P, ANKRD20A8P, ANKRD26P1, ANKRD30A, AP3B2, AP3M2, APLP2, APPL1,
AREG, ARHGAP26, ARL4D, ARRB1, ARRDC4, ATF7IP2, ATP1B2, ATP2B4, AURKC, AZIN2, BAIAP2, BCL6, BRDT, BRS3, C1S, CABYR, CALB1, CALCOCO1, CALN1, CCDC144BP, CCDC144CP, CCDC148, CCDC88A, CCL2, CCL20,
CCNA1, CCNB3, CCNE2, CD24, CDC20B, CDC42EP3, CDKL5, CDKN2B, CEACAM20, CENPE, CENPI, CEP112, CEP128, CFAP44, CGREF1, CHRNA7, CLEC4C, CLTCL1, CLU, CNNM4, COL14A1, CORO1C, COTL1, CPA2, CPEB4,
CPED1, CPM, CREB5, CRISPLD2, CTSV, CXCL10, CXCL11, CYP39A1, CYRIA, DAZL, DENND2C, DHRS2, DLX2, DNAAF1, DNAI1, DNAI7, DNM1, DOP1A, DPY19L2P2, DRP2, EAF2, EFCAB12, EFHC1, EGR1, EGR2,
ELAPOR1, ELAVL3, ELOA3P, ELOVL3, ENPP1, ENPP2, ENPP5, ERC1, ERRFI1, ERVFC1-1, ERVK13-1, FAM107B, FAM117A, FAM227A, FAM53C, FAM95B1, FAR2P1, FARP2, FBP2, FBXL20, FBXO16, FBXO48, FER1L6, FER1L6-AS2, FGD6,
FMN1, FOS, FZD4, GABRB3, GABRQ, GAGE1, GAGE12C, GAGE12F, GAGE13, GAGE8, GALM, GARIN1B, GATM, GBP2, GBP5, GCNA, GFPT2, GOLGA6L6, GOLGA8A, GOLGA8IP, GOLGA8J, GOLGA8O, GOLGB1, GPR155, GPR50,
GRHL1, GUSBP1, GUSBP9, H1-0, H1-6, H2AC11, H2AC12, H2AC14, H2AC17, H2AJ, H2BC1, H2BC11, H2BC17, H2BC21, H2BC26, H2BC5, H2BC8, H2BP1, H3-4, H3C11, H3C3, H3C6, H3C8, H4C8, H4C9,
HBE1, HEATR5A, HERC2P3, HERC2P9, HEXIM1, HSD17B11, HSPA2, ID1, IER3, IL13RA2, INPP5F, IQUB, ITIH5, ITSN1, KCNAB1, KCNJ2, KDM5B, KHDRBS3, KLHL13, KRT8, KRTAP19-8, LAPTM4B, LBH, LGMN, LGSN,
LIFR, LIPG, LRP6, LRRC49, MAEL, MAFB, MAGEA4, MEGF9, MEP1A, MFSD8, MGST1, MIR7-3HG, MNS1, MYCT1, MYO10, MYO1A, MYORG, NAA11, NAT1, NBEAL1, NDRG1, NDRG4, NEB, NEDD9, NEFM,
NEU1, NMUR2, NNAT, NOXRED1, NPC1, NPL, NR4A2, NR4A3, NRBP2, NRIP3, NSUN6, NTS, NUP62CL, NXF2B, OAT, ONECUT2, OR2B6, OR2J3, OR4F15, OR51B4, OTOP2, PAIP2B, PARP16, PARP4, PCDHB4,
PDP1, PGPEP1L, PI4KA, PLEKHH2, PLK2, PLXNA3, PMEL, POLH, POLN, POPDC1, POR, POTEB2, POTEC, POTEF, POTEG, POTEH, PPP1R13B, PPP2R3A, PRAMEF6, PRKCG, PRPF18, PRR20A, PRR23C, PTCH1, RALGAPA2,
RALGPS2, RANBP3L, RAPH1, RASGEF1B, RBM11, REXO1L1P, REXO1L2P, RFPL4A, RFPL4B, RGL1, RHOXF2B, RIGI, RND1, RND3, ROBO1, RPPH1, RUNDC3B, SAGE1, SAT1, SAXO2, SCARNA10, SCARNA6, SCML1, SCPEP1, SELENOP,
SEPTIN10, SGK1, SLC15A2, SLC16A4, SLC25A27, SLC2A3, SLC34A2, SLC36A1, SLC4A5, SLC6A8, SLC7A8, SLC9A1, SNAI2, SNORA14A, SNORA38B, SNORA60, SNORA80E, SNORD114-26, SNORD114-3, SNORD14E, SNX29P1, SOAT1, SORBS1, SPICE1, SPMIP9,
SPTAN1, SRGAP1, SSX1, SSX2, SSX3, SSX4, SSX5, SSX6P, SSX7, STARD5, STC1, STK17A, STRIP2, STXBP4, STXBP5L, SUN1, SYCP3, TAAR3P, TAAR9, TAF4B, TCN2, TDRD12, TDRD6, TDRD9, TENM1,
TENT5C, TEX11, TEX14, TFCP2L1, TKTL1, TMEM232, TMEM47, TMOD2, TPTE, TRIM43B, TRIM49C, TRIM49D2, TSGA10, TUBA4A, TUFT1, TUSC3, TXNDC16, TXNIP, TYW1B, UCHL1, ULBP2, ULK4P1, USP17L2, USP17L20, USP17L6P,
USP17L9P, UTS2B, VCAM1, WDR19, WDR47, XAGE1B, ZBBX, ZCCHC12, ZFP36, ZFP90, ZNF10, ZNF136, ZNF280A, ZNF43, ZNF486, ZNF506, ZNF595, ZNF626, ZNF667-AS1, ZNF717, ZNF733P, ZNF737, ZNF841, ZNF844, ZNF845,
ZNF850, ZNF90, ZNF93, ZSCAN23, ZSCAN5B, ZSWIM6
